Organism: Homo sapiens
Source: Harmonizome dataset LINCS L1000 CMAP Signatures of Differentially Expressed Genes for Small Molecules
Set type: small molecule perturbation
Association: gene-small molecule associations by differential expression of gene following small molecule perturbation
Measurement: gene expression by L1000 assay

Increased expression (140):
HSPA8 C14orf132 EGFL6 P4HA2 SCD LDLR FLRT3 VPS28 STK26 AQP1 NEFH KIF2C JUP FDPS LMO3 SLC2A3 SQLE LYPD1 KLK3 SPINT2 HSPA1A EFEMP1 COL5A2 DEPTOR DDIT4
DHCR24 ERG28 QPRT CCL20 GABARAPL1 SPINT1 TMEM45A OLFML3 CD34 JMJD6 MX1 COPG1 FDFT1 HMGCR KIF20A HSP90B1 MTUS1 CPE SC5D NISCH KDELR2 EFHD1 ADA IKBKB AFF1
UFM1 HSPE1 CAP2 NXN CYP51A1 XIST YPEL5 GUCY1A1 HSPA6 NUCB2 EPAS1 DLK1 GATA3 KDELR3 IL1RN CXCL5 HSPH1 AURKA CGA CITED2 MAGED1 NSDHL PRUNE2 NPY IGFBP3
SIK1 ALDH2 1060P11.3 IFITM1 TARP ACKR3 MYH10 SH3TC1 FAM117A VWF MAGED2 LPIN1 DNTT SARAF GOLGB1 SPARCL1 PIK3C2B CCL8 NEU1 ST3GAL5 OSBPL9 PEG3 MSMO1 RCN1 DHCR7
PGGHG SELENOP INTS3 ERBB4 MAGEH1 SERP1 MYO5C OLFM1 ACSL3 GPC3 HMGCS1 HSPB1 MN1 CKS2 CDH1 DNAJA1 PLOD1 HSPD1 ASS1 DNAJB1 MEIS2 CSGALNACT1 TSPAN13 NID2 HSD17B7
IDI1 BEX4 SLC2A10 WFS1 HBB DAPK1 ITM2C HSPB8 ALOX15B RGS2 SLC6A14 CRYZ FGG CFB ROBO1

Decreased expression (108):
CDKN2A, CD58, PPARG, ITGA6, AXL, SERPINE2, F3, PLAUR, POLE2, MTHFD1, TGFBI, NELL2, MAFF, MAP2K3, PCNA, PHLDA1, TSPAN8, LIF, STEAP3, CDCP1, CCNE2, MCM6, PLAU, VCAN, HMGA1,
SERPINE1, PLPP2, ETV5, FEN1, THBS1, TNFSF10, PNMA2, SPRY2, MCL1, TNFRSF12A, MRPS2, CDCA4, SLC20A1, PRSS2, CD44, ETV1, MCM5, SRGN, MYO10, DHFR, WWTR1, FOSL1, RNF128, ASPH, F2RL1,
SPHK1, MMP7, IER3, AREG, DUSP5, MAPKAPK3, SATB2, FXYD5, DTL, PLAT, COTL1, STX1A, MICAL2, TMEM158, LGALS1, PLP2, MCM3, PHLDA2, HOXB7, SLC16A3, ENO1, PRIM1, CDC45, FABP5, GINS2,
AMIGO2, EPS8, KLF6, FUT8, MET, MCM7, EREG, ELK3, TGFBR2, PPIF, MCM4, DUSP4, KRT81, MSH6, SRPX, MYC, TMX1, GEM, SOX9, CPA3, RBBP8, RASA1, ADORA2B, KHDRBS3, TUBB6,
SERPINB1, UNG, EMP1, RTN1, ADRB2, S100A2, IL17RB, DUSP6

Set: BRD-A19500257_geldanamycin_MDAMB231_24_h_3.33_um
